Organism: Homo sapiens
Source: Harmonizome dataset LINCS L1000 CMAP Signatures of Differentially Expressed Genes for Small Molecules
Set type: small molecule perturbation
Association: gene-small molecule associations by differential expression of gene following small molecule perturbation
Measurement: gene expression by L1000 assay

Increased expression (49):
ADAMTS1 AHNAK APOD AQP3 BASP1 CAV1 CDC25B CEBPA CIRBP CITED2 CNPPD1 CPM CYBRD1 DLX2 DNAJB2 DNMBP DRAM1 G0S2 GADD45B GDF15 IGFBP4 IRS2 ITGB5 KLF2 KLF4
LAMP1 LIMA1 MAFF MGLL MSLN MYC OSR2 PDK4 PIEZO1 PXDC1 RNPS1 SASH1 SERPINE1 SFTPC SGCE SLC1A3 SPTBN1 SRGN STC1 TGM2 TSC22D3 WNK1 WSB1 ZNF318

Decreased expression (71):
MYCBP, ARL6IP5, EZH2, GOLGA8B, LTF, HMGCS1, MSMO1, PBX1, NDUFV2, TUSC3, CCND1, RPS21, GSTA1, CSNK1A1, EIF2S3, ACTR2, NHERF1, IDI1, MTCL1, TSPAN13, MGP, 1060P11.3, COL1A2, COX6B1, SOX11,
CDC20, POLR2I, DLK1, TMEM97, UAP1, FDFT1, PEG3, NPY1R, SELENOP, KRT6B, HSPD1, CCNA2, CST7, SQLE, CLC, GPI, CFB, NT5DC2, CD24, DHCR7, NELL2, LRRC17, NDN, PSENEN, EBP,
CXCL13, CLU, PPA2, ASNS, AGT, NIPSNAP1, CAMK2N1, TPD52L1, AKR1B10, SPRR3, DEFB1, CBR1, PFN2, GCH1, BEX1, GALNT1, SCNN1A, RCN2, ELP1, MXRA5, TBCB

Set: BRD-A45498368_HY-10044_PHH_24.0_h_10.0_um
